Supplemental, PMC6542691 (Tablesupplemental)
Homo sapiens, Enrichr library Table Mining of CRISPR Studies

Study: PMC6542691
Set type: hits from tables of published CRISPR screens

Genes (961):
PIK3R3, MDH2, EEF2K, CITED4, OCM, RELT, PGM3, HACD1, TRIOBP, REM2, ATF7IP2, CYC1, AIF1L, NHSL2, TMEM191C, FOS, GNG8, CD82, TMEM135, COX4I1, CALR, SLC25A36, VPS8, CPEB4, SV2B,
FDPS, PCP4, PPIB, NDUFB9, ECEL1, CNNM4, PRDX2, SNX15, NDUFB10, ST3GAL1, FBXW4, TBC1D7, TPR, TNPO1, TMEM117, LRP12, RPP21, H1-10, PLEKHG6, TTC32, ENTREP3, MGAT5B, BOLA3, ERP29, MADD,
TIFA, DNM1, KCNH2, GPR55, ROGDI, PLEKHO1, SMAD3, LGMN, ATP5F1C, THRB, PSMA6, STARD10, SPG21, DPCD, PPP4R1, TRA2B, FYTTD1, SLC22A17, FAM3C2P, CTSL, RPL36A, MRPS18C, AP3S1, CDH13, SPCS2,
MAP7D2, RPL26, ENY2, CRIP3, COX8A, RHPN1, ATP5MF, APP, TTC7A, TPM1, BTG2, DDX46, PIK3CD, DLK2, DMAC1, PDZRN3, CYTH3, GDNF, FCRLB, PPFIA3, RABGAP1, CALB1, PRPSAP1, GLRX5, ATP5PO,
HS3ST6, SCN1B, GDPD1, UBL5, GUSB, HHATL, RETREG1, NDUFV3, BCAT2, ATP5MC3, PRRT3, NCKAP1, SH3BGRL3, RHOC, LMO1, APOA4, COPS4, GSTM5, CDH15, CFI, SMS, MAGI3, CCDC85B, LSM7, PARP12,
UQCRFS1, GMFB, KIF1B, RCN1, COQ7, KIF13A, TNFRSF12A, APOE, NF2, WDTC1, NDUFV2, PRKACA, S100A1, SMDT1, SEC23B, PLPPR5, CACNB2, TMC1, LPIN1, BIN1, DNAJC3, NDUFA1, CAP1, FRMD4B, MOCS2,
BCL2L11, PER1, STX7, TIAL1, SLC25A25, LMOD3, SCMH1, PTPRN, TEX264, TUBA8, DAB2IP, TOMM7, OS9, FAAP20, KDM1B, SLC34A3, MYOZ1, SLC24A3, SVIL, CACFD1, SYNRG, YWHAE, PI4K2A, BCL2L2, RPLP1,
ATP5PD, FECH, PRKCD, MALAT1, ART1, KDM1A, DYNLL2, UBC, CHST2, MSX1, RALYL, HERC3, SEC61B, PLCXD2, ADGRB2, RPS6KA2, PML, ARHGEF2, NDUFA11, GOLIM4, FAAP100, KIF19, MYO6, NUDCD3, NDUFB8,
EMC4, DHX16, RPL38, MSL3B, ZDHHC11, MOB4, CCNL1, HDAC3, SMIM10L1, RPL7, CBL, ATP5PB, TNIK, ABCA5, TOMM5, RBM24, ZMYND12, IFT20, PDCD4, ARL5A, CALB2, ATP13A3, SPOCK1, TMEM238, AFDN,
NDUFA12, PTBP1, NECAB2, OTOS, TMBIM4, ZSWIM6, DERA, ZC3HAV1, GPR37, IFT22, HSPA5, ZFHX2, MACROH2A1, PNPLA3, RPS25, BPIFB6, RIC1, MAP4K2, OSBPL3, AMOT, NDUFS7, UQCR11, EIF4E3, COPS9, CST3,
PTH1R, MYO7A, UBE2N, ATP11A, BZW1, ST7L, SMAP2, LSAMP, CERS5, RBMS1, RIPOR3, STRBP, P2RX2, RPRD1B, KCP1, UQCRQ, RAB4A, MED13L, IRAK1, FSCN2, MYOM1, COX7B, BCAS3, SYT2, CCNI,
PCBD2, UBE2B, OTOF, GNG5, SEC62, CYB5R3, IFITM10, NDUFS5, NDUFS3, GPBP1L1, HTATIP2, SLC25A41, ZWINT, KIFAP3, COX6B1, MOSMO, ORMDL3, ATP2A3, HOMER2, TDRD12, BRD2, STK32C, LPCAT3, GFOD1, DPP6,
TAFA3, FRMD3, NR1D2, FHIP2A, CHRNA10, CD81, GDAP2, MAT2A, ASPHD2, RCC2, SLC38A11, ARL6, PTPN14, SEMA5B, FRAT2, SALL1, GLTP, KTN1, COX5A, STRIP2, HYOU1, PADI2, ALCAM, PGM2L1, CALM1,
CD164L2, IER3IP1, AFAP1, P2RX4, KCNAB1, LMO7, MFNG, TSPAN3, LIG1, PSMB4, SLCO5A1, STXBP4, PDLIM7, TSPAN8, PRDX5, MYO18A, RPL27, DNAI4, NDUFV1, VAMP8, EFR3A, RPS21, MRPS6, GPR151, PPP1CA,
FOXG1, HDGFL3, PLPP1, KAZALD1, PKIG, CRLF3, LAP3, GPX2, CALM2, CAMK2B, MEIKIN, DBNDD1, PHF20L1, GAS2, SLC38A10, PRMT3, STMN1, RPL37A, CCDC122, TSPYL4, PGLS, TMEM59L, KMT5A, CHCHD10, PAPOLA,
VPS72, PTDSS2, HMBOX1, RYR3, ARL6IP1, PRPH2, MUC15, DNAJB4, RHOT1, TUBB4B, NAP1L5, PRNP, RPL36AL, NFKBIZ, COX7A2L, CSNK1G1, SNRPB, PSMD6, PCCA, QDPR, PPP4R3B, ATP5F1D, MMP21, ARF3, ASIC2,
TBX2, SRGAP3, CRLF1, ESPNL, MMP16, CDKL3, EFHD1, DNM2, NDUFAB1, EPHA4, FBXO22, CFAP36, SMTNL2, TUBA1A, SMPX, NDUFS8, UBA52, MBNL1, SH3GLB2, NACC2, PHGDH, WDR7, CCDC28B, DDT, ATP6V0B,
MCAM, BBIP1, MTSS2, CRIP1, RORB, PPP1R21, OST4, ATP6V1C2, TMEM47, DENND1B, ANXA7, CDH23, AQP5, NDUFS2, PDIA6, CUBN, UQCRH, AZIN1, MIEN1, CYCS, SYT12, SLC7A14, DMD, PLEKHH1, TSPAN31,
HPRT1, H2AC16, UQCC2, SNTA1, SH2D6, NINJ1, BRIP1, DIPK1B, OLFM1, SNAP91, SLC60A1, TECR, RPL22, KALRN, TEKT1, HERPUD1, HDAC2, COX14, TANC2, MMP24, FZD3, SLC45A3, EVL, TMEM170B, ITPRID2,
RAB25, INPP1, ANKRD13B, SOCS2, CYB5B, RPS18, SREK1, RASD2, SLCO3A1, P4HB, PDCD6, PRPF40A, STARD4, TMEM132A, MFSD12, PGM5, REEP6, NCBP2, CARMIL1, PAK2, LRTM2, TRIM36, OCRL, CBX5, GLUL,
COX6C, COMTD1, YWHAG, FAR1, TMSB10, HSD17B7, KCNB1, SELENOS, RNF19B, MORN2, GATA2, GMPS, PTP4A2, HEYL, VCF1, DAG1, TMEM207, GRM5, GARS1, CYB5R4, SCAMP1, PRELID2, CLEC18A, MTUS2, NIP7,
NABP2, SNRNP25, KIF5C, PFN2, GSTP1, KCP, FAT1, SALL3, TASOR, ITM2C, PRPF19, TUNAR, RNF150, RFLNB, GATA3, TNC, GFI1, ILDR2, INSC, RPL35, NEFL, RPS28, CCDC82, POLB, LRP8,
RNF11, ARF5, SMCHD1, NDUFC2, SLC25A31, OCIAD2, GPX3, RDH14, PPP1R1A, PPP2R1A, MAD2L2, NPTXR, FBXO44, LHFPL5, PCYOX1, SRF, SIPA1L3, OGT, CLU1, IRX5, PPP1R36, COX7A2, PHB2, TESC, TLN2,
STAC, RPRM, MGST3, RASSF4, ATRN, NDUFA2, CNPY2, TOX, SAMM50, CTSO, CNIH2, TOMM6, SLC1A5, CORO1B, WDR11, FNBP1L, POLR1H, IDNK, GLG1, SDCBP2, MPPED1, PET100, MAPK6, RAB36, TMEM184A,
CEP170, OTOR, PPIP5K1, SBK1, FAM32A, SRRM3, UQCR10, COA3, NKD1, CDR2L, HEG1, SSBP2, PARP6, FZD4, PPFIA4, NISCH, HIPK2, CDC42, RPL41, NELL2, ZCCHC17, MPP7, NHERF2, TMEM160, ACAD11,
FAM163A, NDUFB6, SIK3, ABCA2, ZDHHC16, TMPRSS3, SRCIN1, TRIM9, TBX22, COX6A1, BCL2L1, COL1A2, FOSB, EFHD2, F11R, TMBIM6, MCL1, MTMR11, H2AJ, LRRC10B, EMC7, MYL6, HSPA4L, SRSF5, SLC25A51,
YWHAH, FAAH2, FAM217B, RIF1, KRTCAP3, RNF170, UQCRC2, GSTA4, DPYSL3, ACP1, TMEM9B, PDGFRA, MAP2K5, DNAJC6, KCNA10, TMEM164, STRA13, ENPP4, ATP5MG, DUSP8, ATP5F1E, NDUFAF5, RASSF9, RPSA, YIPF1,
HEY1, ASL, UQCRC1, HAGH, PTGDS, KLHDC2, ENDOD1, RPS15, TJAP1, FIGN, CDK2AP1, ZFYVE9, C12orf57, TMEM216, LAPTM5, POFUT2, GPALPP1, COPZ1, CACNA2D1, SYNJ2, GTF2IRD1, RPL34, MYO3A, NEK7, CRNDE,
PEAK1, DUSP1, PAIP2B, RAP2A, RTN4, CLIP1, EID1, DISC1, MAP1B, WSCD2, AHI1, ATP2B1, OSBPL11, KLF2, ARFGEF1, RPS29, IFI30, ARRB2, DPYSL2, PPP2R2C, CYFIP1, FLRT1, IER5, CST6, ATP5MK,
PSIP1, CPPED1, DNAJA1, AGAP11, HS2ST1, SNHG9, GDA, FGF8, HIP1R, C1QTNF12, EIF4G3, PCSK5, NRP2, EGFL7, RAB3C, HIRA, TMBIM1, CACNA1D, CABP7, NR4A2, SH3BGRL2, KIF2A, TBC1D16, SLC14A1, MRPS34,
CADPS, COMT, COTL1, HNRNPA1, RPS2, TCF12, XIST, SLC29A1, ABHD16A, MYL4, PNKD, RPS17, CISD3, CDK2AP2, PLD5, APBA1, RFK, POLR3F, EPHX1, MYCBPAP, FUCA2, MEGF9, VMP1, MECR, CLDN7,
MT2A, PLD1, RPL31, TMEM255B, PCDH20, MGLL, SLC16A3, CDH2, KCNIP3, CABP2, SMAP1, TTC28, SHTN1, WDR89, WNT8B, CLSTN1, TRAK2, DAP3, SELENOI, RSPH1, SDHB, CHRNA9, NALF1, INTU, ANKRD22,
STYXL2, PPP1R14B, RPS14, LGALSL, KIF5B, HSPA2, ANK1, EPHA1, MISP, KCNN2, LCP1, EPB41, USP50, TONSL, SCN3B, SF1, TMCC2, SYT15, ATP5MC1, SMOC2, RPL32, KLF7, SV2A, ENHO, SEC11C,
GJD2, CEP85L, PDLIM1, MRPS15, EPHA7, CSRNP1, TMEM178B, SECISBP2L, SELENOM, CHIC2, GTF2I, SNX7, CARHSP1, FANCA, PPM1L, PDCL, PCMT1, UCHL1, GKAP1, ATP2C1, CIBAR1P1, LIMD2, SPEG, SYT7, UBXN11,
KCNJ13, CADPS2, PYURF, CHRNA1, CREG1, TMEM109, NDUFC1, NECTIN2, POU4F3, FAABTP, COX5B, VBP1, RFFL, USP2, RPS11, SMIM1, TSEN34, MOB3B, WHRN, SF3B6, PCLO, TPD52L1, OSBPL6, RFNG, HMGN5,
INTS13, MYCL, UBE2M, TXNDC15, TSC22D1, NFIB, PIM3, PTGES2, SLC16A1, AGPAT5, PPP1R14A, GAS1, RPL39, ABRACL, ASAH1, RABL6, LPIN2, CAPG, DSTYK, SPON2, CMTM8, CREB3L1, B3GNT4, TRIM45, LRRC42,
PVALB, NDUFB4, TLCD3B, ANXA5, PDHB, PARP1, PPP2R1B, DAPK1, IRX2, DLGAP4, MIA, LGALS8, PPP1CB, CRIP2, CCDC88A, POLR2L, CLN6, SLC17A8, NDUFA5, NSMCE3, KLF13, EGR1, MORN4, CAB39L, LURAP1L,
HS3ST3B1, PTPA, ZBTB1, ENAH, CAMK2N1, LDB3, MAP9, NDUFB7, ZFYVE1, RDH12, TDG, STOML2, CLK3, PRKCA, NDUFB5, TMED5, TAF9B, DNAJB1, PPP2R2B, ETL4, LITAF, NUP205, COXFA4, CCN1, PPP4R4,
PSMA7, NDUFA13, BOD1L1, CBLN1, COX7C, AP1S3, BOLA2, PPM1H, BICC1, ENTPD6, GAL3ST3
